Gene set: CPC006 HCT116 6H-le 135-20.0
Species: Homo sapiens
Database: Enrichr library LINCS L1000 Chem Pert
Set type: genes differentially expressed after treatment with a drug or compound
Resource: https://clue.io/

Up-regulated or higher (105):
GPER1 DYNC2LI1 GAR1 SLC3A2 SIKE1 CEP72 BTF3P11 DACT1 PLS1 ACADL ADCY2 ADSL RNASEH2A ZNF839 ITGB5 CASP1 RFX1 C2CD5 PLVAP SPINK2 CNTN1 ANP32A CLCN7 GULP1 IER3IP1
SSTR3 CDHR1 ASRGL1 SLC27A3 PLXDC1 CDC40 RFPL2 CROCC B9D2 MAIP1 ADCY9 ARL4C BCKDK ARL6IP1 CHD1L TLCD3A ZPBP ADD3 CCL25 DLEC1 IL22RA1 CRY2 SNCA BATF ERLIN1
LILRB3 REX1BD C5 FBXL6 SLC30A10 ADAMTS7 EDA2R ATXN1 HIGD1B BMP7 PODXL SRC RPA2 SRPK3 IGFBP1 EPOR C2CD2L CNOT3 SOD2 OLFML2B CALU DSG2 LINC00574 PLXNA1 CLEC4A
SLC22A1 GRM5 DNAH9 ABHD5 NOTCH1 GTF2H3 DBH SMC3 IDH2 AP1M2 CCDC144A HIGD2A ASB4 ATP2A3 EZH2 STX1A KIF5C CACYBP PTBP2 CTF1 CDC45 ARL2BP DCAF10 TRIM13 ANXA2P2
ADH5 GEMIN4 GDI2 CNOT8 C1GALT1C1

Down-regulated or lower (50):
- IFRD2 (interferon related developmental regulator 2)
- ERLIN2 (ER lipid raft associated 2)
- IRF5 (interferon regulatory factor 5)
- ZWINT (ZW10 interacting kinetochore protein)
- H2BC8 (H2B clustered histone 8)
- NPBWR2 (neuropeptides B and W receptor 2)
- DBP (D-box binding PAR bZIP transcription factor)
- CTSS (cathepsin S)
- PGAM1 (phosphoglycerate mutase 1)
- ACTB (actin beta)
- ITGB3 (integrin subunit beta 3)
- CES3 (carboxylesterase 3)
- ZXDB (zinc finger X-linked duplicated B)
- ZXDC (ZXD family zinc finger C)
- HUS1 (HUS1 checkpoint clamp component)
- PRPF4 (pre-mRNA splicing tri-snRNP complex factor PRPF4)
- VIPAS39 (VPS33B interacting protein, apical-basolateral polarity regulator, spe-39 homolog)
- PSMD10 (proteasome 26S subunit, non-ATPase 10)
- OXCT1 (3-oxoacid CoA-transferase 1)
- ST3GAL6 (ST3 beta-galactoside alpha-2,3-sialyltransferase 6)
- TMCO1 (transmembrane and coiled-coil domains 1)
- PCBD1 (pterin-4 alpha-carbinolamine dehydratase 1)
- ACAA2 (acetyl-CoA acyltransferase 2)
- RARB (retinoic acid receptor beta)
- KCND3 (potassium voltage-gated channel subfamily D member 3)
- GGT1 (gamma-glutamyltransferase 1)
- INTS9 (integrator complex subunit 9)
- PGGT1B (protein geranylgeranyltransferase type I subunit beta)
- COMT (catechol-O-methyltransferase)
- DUSP3 (dual specificity phosphatase 3)
- NRF1 (nuclear respiratory factor 1)
- PYY (peptide YY)
- PMP22 (peripheral myelin protein 22)
- PTPN21 (protein tyrosine phosphatase non-receptor type 21)
- NR2F6 (nuclear receptor subfamily 2 group F member 6)
- DAXX (death domain associated protein)
- LHCGR (luteinizing hormone/choriogonadotropin receptor)
- IL16 (interleukin 16)
- EPS8 (EGFR pathway substrate 8, signaling adaptor)
- LAMA5 (laminin subunit alpha 5)
- PMPCA (peptidase, mitochondrial processing subunit alpha)
- FGA (fibrinogen alpha chain)
- ATP2A3 (ATPase sarcoplasmic/endoplasmic reticulum Ca2+ transporting 3)
- PSMG1 (proteasome assembly chaperone 1)
- OGT (O-linked N-acetylglucosamine (GlcNAc) transferase)
- ARHGEF10 (Rho guanine nucleotide exchange factor 10)
- EXT1 (exostosin glycosyltransferase 1)
- OGFOD1 (2-oxoglutarate and iron dependent oxygenase domain containing 1)
- PNLIPRP2 (pancreatic lipase related protein 2 (gene/pseudogene))
- BMP3 (bone morphogenetic protein 3)
